Organism: Homo sapiens
Source: Enrichr library HDSigDB Human 2021
Set type: gene signatures collected for Huntington's disease research
Resource: https://www.hdinhd.org/

Genes (428):
TBC1D4, MCAM, LRRC10B, PPP1R1B, LRTM2, LMTK2, DLG4, AGPAT1, CTTNBP2, RHBDF1, HTRA1, CLU, NETO1, POR, ACVR1C, MMP17, PGAM2, MAP3K5, NTM, PHF14, AFG2A, CX3CL1, OLFM1, SERINC3, HDDC3,
CPNE5, ESD, PLPP3, ABI2, PSD, CACNB2, SYNPO, CAPZA2, CKMT1A, ICAM5, PDXK, DGKB, CCM2, PTCD1, SEMA7A, SPTBN2, MAP1LC3A, RIN1, SORCS3, F8A3, DRD2, CDKL5, TRERF1, PPP2R2A, TH,
SLMAP, MEGF8, CYP46A1, SELENOM, TLNRD1, JPH3, DERPC, ADORA2A, TBC1D8, RAB28, DNPEP, NLGN1, NDUFAF6, GRM5, YRDC, CHCHD4, SFXN3, NPTN, CAMKK2, LACTB, SMAP1, PRKCH, AKAP9, SPATA2L, EIF3K,
GSR, SLC30A3, ACAT2, SH3RF2, DLG2, LRRC4C, DBN1, ACLY, CNTNAP3C, DLGAP3, DCLK1, FRRS1L, SCAF1, STK32C, GRM4, PPP1CA, UBXN6, STRIP2, NAV3, SYNGAP1, TMEM132B, C2CD2L, CAMK2B, FOXP1, ABI1,
FBXL16, CAP2, UBTF, DNAJA2, PPP4C, KCNN2, LMO7, PLXNA4, PTK2, KYAT3, GRIN1, GNAZ, RGS20, SHANK3, PLXNA2, PPP1R10, TESC, CALCOCO1, ACAP2, PPP4R4, GCH1, UBXN2B, NPTXR, GRM1, BCR,
MINK1, NLGN3, ACTN2, RASD2, BAG4, SEC14L1, FUS, ALKBH7, CORO7, NECAB2, TRANK1, FAM163B, PDP1, NLRX1, PPP1R9A, VPS50, NEXN, PPP2R1A, GRIA3, DAB2IP, OSBPL8, KCNIP2, KLHL2, INF2, CNR1,
PHACTR1, CCDC97, NAXD, ITPR1, AGAP3, KALRN, NRN1, CDK19, CNST, ZFYVE28, ENO3, CHAT, DNAJC9, CHRM4, SH3BP1, NPL, PLTP, DDI2, ARHGAP33, PPP1R1A, SPRED2, TAOK1, PPP1R14C, PDE4A, RABGEF1,
CARMIL2, ALCAM, NCDN, AP2A1, STK32A, RGS8, SUSD2, CNTNAP3B, ARHGAP32, SORBS1, RYR3, IQGAP2, KCNB1, PLD3, RAP1GAP, ITPKA, TRIM46, KIT, PLEKHA5, PPP2R2D, TDRP, PITPNM2, SBNO1, APOE, CNTNAP3,
MTA2, HECW2, TEX10, AKAP8L, OPCML, SHISA7, BAG5, THEM6, GUF1, MTO1, LRRTM3, LANCL1, INPP5J, ANO3, CKB, TRIM9, ACE, IREB2, REM2, SCN4B, AGAP2, HIBADH, CACNB1, ATP2B1, GPRIN3,
CDH4, BAIAP2, AMPD2, KCNJ2, PPP1R7, RCN1, PACSIN1, CBR3, CRACDL, ZMYND8, ELMOD1, PENK, CACNG3, OGDHL, SORCS1, CGNL1, SH3BGRL3, KCTD1, PTPN5, DGLUCY, CKMT1B, SERPINB1, MCTS1, GPCPD1, GNAL,
CCDC134, PCDHGC5, EPHX1, HNRNPLL, SYT2, ANKRD63, ADGRB3, ITGB1BP1, ARC, COX5A, AJM1, DGKI, ARHGAP20, F8A2, SLC24A4, PDE7B, SOWAHA, GANC, ACTN1, AKT2, ANKRD34A, RYR2, CYLD, RGS9, MYO18A,
ADGRB2, FN3K, KIAA1549L, DOCK4, MLF2, OSBP2, KCNT1, RIMS3, NEGR1, TENM4, DMTN, ARPC1A, PRR7, GLE1, LMTK3, PDE2A, PLA2G6, SENP3, DGKH, ARG2, DDC, SRR, ERF, CAMKV, DGUOK,
NDUFA8, EXOG, MYO5A, GRIK5, PLXND1, PDE10A, ME2, CLINT1, RABEP2, TMEM132A, MAST3, PTK2B, KIF17, CACNA1E, DLGAP2, CAMK4, TTC9, KCTD16, PLPP6, GRM2, ME3, DOCK3, PDE1B, NMNAT3, HOMER1,
PDIA6, PARS2, GSK3A, LRRC7, USP15, BSG, SH3GLB2, GAREM1, ADCY5, ERLIN1, DNAJC10, HMGCL, CHTF8, NGEF, TOMM70, DNAJA3, COX6B1, OLFM2, WIPF3, ANKS1B, LZTS3, CSMD1, ARPP19, NIT2, UGGT1,
CPLX2, CSNK2A2, GLDC, CUTC, HPCA, RGS14, BRINP1, PNP, HTT, NHSL2, SEMA4A, PRRT3, RASGRP2, FLRT3, CBR4, NTRK3, KCND2, ATP2A2, RPS6KA4, SORCS2, IMPDH1, MRM2, SPOCK3, FSCN1, ABLIM2,
PTPRS, ITPA, YOD1, RET, PPP1R16B, CAMK1G, SPTB, STRN, PPP2CA, ATP2B2, CNDP2, JPH4, BCL11B, GRIK2, BCS1L, ACTR3, FAT3, SEZ6, NTNG2, CACNA2D3, TPD52L1, KRIT1, PTPRR, HPX, UBQLN4,
F8A1, PLA2G7, DGKZ, CYFIP2, PLCB1, ACTR3B, RGS7BP, ACY1, NDUFAF4, PRKCE, GPM6B, ARPP21, GFRA1, TMOD1, KCNJ4, PRMT8, CROCC, PRKCB, KLHDC7A, OGDH, SH2D5, AGFG2, LGALS3BP, MAP3K10, RGS12,
IQSEC2, CAMKK1, KCNH1

Gene set: Down-regulated Proteins In Striatum Of HD Q175 Mice PMID26900923
Study: PMID:26900923
